Silenced gene: NISCH
Species: Homo sapiens
Database: CM4AI KOLF21J CRISPRi Gene Perturbation Atlas, Harmonizome

Up-regulated genes (206):
MAGEA10, ORM2, APOBEC3H, TBC1D22A, TMPRSS13, F2, PTGER1, ZC2HC1B, LRRC38, CLEC18B, OR13A1, CABCOCO1, CASQ1, MMP10, SRPX, KLK6, LOC114841035, NPAS4, PSG6, KLHL1, COQ5, LY6G5B, RBP4, PNLIPRP1, WNT11,
ZPLD1, MOV10L1, HCAR1, PHC1, GML, ACOT1, CSF1R, SMIM22, MASP2, NFILZ, AZIN2, CCIN, UPRT, CCL27, RNF139, VCF1, BST1, CD8A, MYEOV, GPR20, FMR1NB, DRC7, RGS4, ATP5MJ, ST6GALNAC2,
BMX, ALPK2, TEX48, GJB6, TIMM21, SACK1A, ECEL1, RNF185, KICS2, SLC36A2, MPP4, PARP3, CTSE, NOTUM, C3orf22, INSYN1, EBP, GASK1A, PLCD4, TYRP1, PADI4, COL6A5, ASB5, CCDC190, SCRT2,
WNT7B, TMEM72, SLX4, IGF2BP3, ACOT12, OR52N5, TMEM215, OTC, BCL2A1, NPIPA8, SSTR5, WFIKKN1, TP53, PARD6B, TEX53, SP8, NECTIN4, PMEPA1, SERPINB6, SNPH, GARIN1A, CNGB1, REL, H2AC20, GTSF1,
GLRX, EPO, OR5H2, CCDC167, LSR, MGP, POTEI, PSKH2, AMER3, A3GALT2, EVPL, ST18, KASH5, PLA2G6, OR51I2, PRL, ATP13A5, CBR1, CD274, TXNDC8, CLEC3A, TMEM176A, ST6GALNAC1, ERICH4, ADAM29,
SUN3, CELA2A, PRDM9, PNOC, CIROZ, SIGLECL1, F3, SMIM31, LSM12, MGAM2, TRPC1, TNFSF10, AOC1, MYOM3, REEP5, RHOJ, PRDM12, RIMKLA, NT5C3A, TCF21, EPPIN, DIDO1, STK31, OR6F1, AQP8,
UCP3, GPR52, PNMA6F, BCL2L15, GOLGA6D, SMAD7, DISP3, PSMA8, LRTM3, UBLCP1, NSA2, DNAAF1, GP1BB, TNFRSF19, F7, TKTL1, SNX19, CD5, ZNF768, PDCD1, STRC, MAP3K7CL, ABCA9, CD48, SPMIP11,
RHBDL3, LDB3, SLC6A18, KLK12, PLPPR5, EFEMP1, LOC124901449, CYP1A1, AMN, PDIA2, TRPC5OS, POLR1B, PBOV1, MMRN1, PIGZ, MGAT4D, LOXL4, FKBP14, OR5B21, RPP38, TECTB, EMCN, CDH24, NOTCH2NLB, PPDPFL,
GBP1, CDKN2B, MAPK11, LRRC15, CFHR3, MAGED4
